Gene set: A-CA-04-2009(H1N1)_36Hour_23935999_GSE47960
Species: Homo sapiens
Database: Harmonizome dataset GEO Signatures of Differentially Expressed Genes for Viral Infections
Study: GSE47960
Link: http://www.ncbi.nlm.nih.gov/geo/query/acc.cgi?acc=GSE47960
Set type: virus perturbation
Association: gene-virus associations by differential expression of gene following viral infection
Measurement: gene expression by microarray

Increased expression (300):
SERPINB1, SNX9, ACE2, IFNB1, KCNK1, HBEGF, HINT3, CLCF1, H3-3B, CSTB, RHBDD1, CEACAM1, SFSWAP, TAP1, LRRC8A, DRAP1, IFITM4P, LAMP3, IFITM2, TRIM5, SQOR, STK40, SLC11A2, MALL, ITPRIP,
ZC3H12A, SNX6, CDC27, CNOT9, HESX1, TARBP1, HLA-E, RASSF10, SLC6A14, BTN2A1, HLA-F, RAB5IF, PPP1R15A, RILPL2, OPTN, C17orf67, SLC37A1, MAP3K11, ADM, GCA, DEGS1, CATSPERB, FRMD8P1, ERO1A, PNPT1,
DRC5, CXCL3, ARID3B, SHFL, SLC25A28, ANKRD10, TMTC1, MDK, PTPN2, MMP28, CEP72, FKBP11, PRRX2, CLEC4A, ADAM8, HCP5, NFKBIA, MARVELD3, SLC15A3, USP30-AS1, ASH1L-AS1, CFL2, SCARB2, PLAGL1, RBPMS,
PHLDA2, XXYLT1, PPP2R2A, CXCL10, PSEN2, BAIAP2, STAT1, GPRC5A, HES4, NECAP1, FAM135A, NOCT, PABIR3, STING1, ADAMTSL3, PSMB9, IFIT5, FAM131A, MCL1, RBM11, SP110, SMCHD1, BCL2L14, HLA-C, SIK3,
SIX4, CXCL11, THTPA, N4BP1, NUPR1, PSMB10, MEF2A, NDUFV2, DDIT3, ATP10A, PSME2, IL4R, MAFF, PBX2, PSMA2, CASP5, UBE2Z, SPRR2C, PTP4A2, DUSP22, ZMYM1, CCL5, DDX60L, TMEM140, EMC8,
NKIRAS2, SIRPA, PTPN21, TAP2, MX2, PEA15, GJB2, SELENOS, PAOX, RIGI, GSTO1, LYSMD2, RRS1, TNFSF13, MID1IP1, BIRC3, KIF5B, MTHFSD, FOSL1, NCOA7, ATOH8, ID1, TRIM38, RRP7A, LPAR6,
RRP1, IFIT2, CDC42EP2, CCN3, MIS12, USP42, FAM8A1, MRPL17, DNTTIP1, SLC9A1, ADRB2, UBXN2A, KYNU, IFITM1, SAP18, ACTB, IL22RA1, LOC100133091, IRF9, MYO10, DDX60, ASB7, PGAP1, HCG4, TMED7,
PRKRIP1, ZC3HAV1, MMAA, MT1H, SERPINB4, CABIN1, RIPK2, CEBPD, DERL1, TLE4, NOP2, DUSP12, KBTBD8, EED, C2CD2L, BCAS3, TRIB2, NUCLEOLIN, ASAP2, WWC2-AS2, NFKB2, CFB, FBXO6, POLQ, NFKBIZ,
TOR1B, SPATS2L, CASP7, ZNF619, RNF217, SERPINB8, GTPBP10, BTG3, AKAP8, DIDO1, ACSL3, WARS1, ABAT, ST7-AS1, MOB4, CSNK1G2, CXorf38, ZRSR2, BRF2, OAS1, ISG20, NUP160, ATF4, FYRD1, RNF139,
MICB, PML, CSNK1E, ZNF44, LOC100507022, SAMD9L, GSDMB, EHD1, RILPL1, RIPOR2, KDM4D, HLA-H, SKIDA1, ZNF548, ARIH2OS, PSMA1, ZNF324, PSTPIP2, EHD4, STAC, SUSD3, TDRD7, RTP4, KDM6A, LAP3,
TNFAIP2, NASP, CX3CL1, UVSSA, TCL1A, PLAAT4, TRIM39, GLRX2, MOB3C, NUDC, ACVRL1, HDGF, LRRC61, YRDC, CLTRN, FAM43A, DOP1A, POFUT2, GMEB2, HLA-B, UBIAD1, TYW5, SNX19, ZNF101, CLIC1,
MINDY2, AGFG1, CREB1, CACNA1I, GDF15, PTPA, LIPA, CXCL2, CLEC2D, PLEK2, NR4A2, PLAAT3, APOBEC3B, JAK2, UBE2L6, POLR3C, KPNB1, SAXO4, ADAM28, SLC51A, APOBEC3G, FXYD3, GPT2, IL17C, RRBP1

Decreased expression (300):
MRPL24, NUP155, METTL25, SORT1, RPS20, VTI1B, TMA7, ESYT1, ZNF607, PCTP, MRPS14, PYGL, LSM3, SNUPN, FAN1, VCL, EPCAM, PPP1R3F, KLHL24, RMND5A, ANK2, NBEAL1, FAM114A1, CCNDBP1, CUTA,
COX16, LRBA, SLC38A1, NDUFS1, ZNF436-AS1, DHX29, MKKS, SERF2, COMMD9, ATP8B1, BTRC, DCAF6, CEP350, KCTD3, GBE1, TMX2, SSR1, HIGD1A, POLR2J, SERINC1, CWC27, SKA2, PTRHD1, PRH1-PRR4, VPS37D,
ATP5PD, NDUFA3, RPL31, CLTC, NUPR2, RPL32, MKRN2, SNHG14, AQR, ZNF322, TMEM168, BUB3, MRPL11, DTYMK, FAM168A, HABP4, ZC3H11A, SEPHS1, TRAK2, CYREN, MYL5, PPCS, ADGRA3, SNX7, SPAST,
SYNC, RAB3GAP2, CDK14, CPD, LCE5A, DKFZP564C152, RAD50, SPG21, PSD3, BMF, SLC25A16, PPP1R7, IGIP, ZDHHC4, BNIP3L, PRKAB2, BECN1, RPS24, TMEM98, MFF, EMC4, MID1, UFL1, RPL10L, RBPJ,
RPL26, ELP4, H4C12, TOP2B, RPL21, COPZ1, IGBP1, CHD1L, CACUL1, NDUFAF8, NTF4, B3GNT1, PTEN, FZD3, UQCRQ, TMEM230, ATP6V1G2, TTC39C, POLE4, ST13, RPL37A, H4C11, JTB, RPS14, ATP5PO,
OAT, HENMT1, UQCRH, RPS20P27, H4C3, RSU1, ARIH1, HSPB1, NME2, ANKRD13C, GTF3A, CBR4, PERP, MRPL51, BEX3, MYO9A, CTR9, DCTN3, IQGAP1, DLD, ROPN1, RPS19, WASHC2A, GSTO2, HSDL2,
ANAPC4, CYP20A1, CMTM4, YARS2, UBXN4, TRIM45, SH3RF2, RAB11FIP2, SPRYD7, USP9X, ANKMY2, MON2, GALNT11, BLTP1, MXD4, SDHAF3, NUDT13, ZNF248, RPF1, ATPSCKMT, DNAJC19, PLEKHF2, NMT2, PET100, USP48,
H2AZ1, PLA2G12A, MACIR, AKR7A2, NUCKS1, EIF3K, TTC3P1, RPS27, LOC283788, PDS5A, PAPSS2, MRPL48, NDUFB6, B3GLCT, TMEM106B, CERS6, WASHC5, SNRNP25, UBR1, CDK5, MRPL13, CZIB, NIN, VDAC1, PLXDC2,
RPLP0P2, RDX, NEBL, CBX1, PLBD1, GFPT1, MGST2, SPHAR, INVS, METTL26, TRPS1, ABCA2, DARS1, ITGAE, EEF1A1, SH3BP4, SAC3D1, PFDN5, ENTPD4, PHPT1, ATF2, ZMYND11, PDK3, MFSD1, HYI,
CDC123, RPL17, ANTXR1, RCN2, KIAA0232, TFDP2, TTC3, MAP3K2, IARS2, TCF7L1, GUSBP4, RPS17, BLM, HLCS, KPNA6, ARHGEF9, RPL7, STK16, LSM5, KLHDC2, NDUFAF6, IL13RA1, GSPT2, POLR2B, LAMP2,
RABEPK, SLC49A4, CASK, FAM149B1, RPL34, ADH5, LOC730098, HECTD1, RPL27, NT5DC1, TLR5, TBC1D16, MRPL34, ACBD6, LSM7, NARF, VDAC2, TCEAL4, NIPSNAP2, LPP, AGTPBP1, MCRIP1, NAV1, WASHC2C, SMAD2,
CCDC28A, SUMF1, DPAGT1, ARL6IP5, UBA52, PRAG1, GGCT, PLS1, TM9SF2, NCBP1, SGMS1, NAP1L4, RP9, PPP1R9A, TMEM9, SRP14, FH, MRPL33, LIN9, ZNF175, C11orf58, ALDH9A1, ORAI3, MAPKAP1, NDUFB8
